Gene list: candesartan rattus norvegicus gpl85 gse2739 chdir
Species: Rattus norvegicus
Database: Enrichr library Drug Perturbations from GEO 2014
Study: GSE2739
Set type: genes differentially expressed after treatment with a drug or compound
Resource: http://www.ncbi.nlm.nih.gov/geo/

Up-regulated or higher (49):
Lamp1, Fez1, Tprg1l, Mal, Ptprs, Plp1, Glul, Eef2, Cnp, Hspa1a, Cst3, Psat1, Ca2, Clu, Atp1b1, Aph1a, Ckb, Map1lc3a, Camk2b, Scd3, Gstp1, Psap, Scd, Ptgds, Tuba1b,
Hspa8, Atp1a1, Sirt2, Mag, Itm2b, Actb, Stmn4, LOC257642, Sqstm1, Mrfap1, Hspa1b, Tf, App, Bin1, Apod, Tuba1a, Rgcc, Ndrg4, Gfap, Actg1, Jun, Qdpr, Cd81, Rps16

Down-regulated or lower (50):
- Acta2 (actin alpha 2, smooth muscle)
- Aldoc (aldolase, fructose-bisphosphate C)
- Alpl (alkaline phosphatase, biomineralization associated)
- B2m (beta-2 microglobulin)
- Btg2 (BTG anti-proliferation factor 2)
- Cd59b (CD59b molecule)
- Cdc42 (cell division cycle 42)
- Col1a1 (collagen type I alpha 1 chain)
- CRA
- Egr1 (early growth response 1)
- Gnas (GNAS complex locus)
- Hba-a2 (hemoglobin alpha, adult chain 2)
- Hbb-b1 (hemoglobin, beta adult major chain)
- Ifitm3 (interferon induced transmembrane protein 3)
- Klf9 (KLF transcription factor 9)
- Lgals9 (galectin 9)
- Hbbl1 (hemoglobin subunit beta like 1)
- Eef1a1l1 (eukaryotic translation elongation factor 1 alpha 1 like 1)
- LOC100363434
- Rps24l7 (ribosomal protein S24 like 7)
- Mgp (matrix Gla protein)
- mt-Cytb (cytochrome b, mitochondrial)
- mt-Nd2 (NADH dehydrogenase 2, mitochondrial)
- Myl6b (myosin light chain 6B)
- Rpl11 (ribosomal protein L11)
- Rpl17-ps1 (ribosomal protein L17, pseudogene 1)
- Rpl21 (ribosomal protein L21)
- Rpl22 (ribosomal protein L22)
- Rpl23 (ribosomal protein L23)
- Rpl26 (ribosomal protein L26)
- Rpl27 (ribosomal protein L27)
- Rpl3 (ribosomal protein L3)
- Rpl31 (ribosomal protein L31)
- Rpl37 (ribosomal protein L37)
- Rpl39 (ribosomal protein L39)
- Rpl5 (ribosomal protein L5)
- Rpl9 (ribosomal protein L9)
- Rps11 (ribosomal protein S11)
- Rps14 (ribosomal protein S14)
- Rps21 (ribosomal protein S21)
- Rps27a (ribosomal protein S27a)
- Rps4x (ribosomal protein S4, X-linked)
- Rps6 (ribosomal protein S6)
- Sdcbp (syndecan binding protein)
- Serpinb9 (serpin family B member 9)
- Slc2a1 (solute carrier family 2 member 1)
- SLCO1A2
- Sparc (secreted protein acidic and cysteine rich)
- Tmsb4x (thymosin beta 4, X-linked)
- Zfp36l1 (zinc finger protein 36, C3H type-like 1)
